Set: CADM3
Species: Homo sapiens
Database: Harmonizome dataset CM4AI KOLF21J CRISPRi Gene Perturbation Atlas
Description: cell adhesion molecule 3. IGSF4B is a brain-specific protein related to the calcium-independent cell-cell adhesion molecules known as nectins (see PVRL3; MIM 607147) (Kakunaga et al., 2005 [PubMed 15741237]).[supplied by OMIM, Mar 2008] (NCBI Entrez Gene Database, 57863)
Set type: gene perturbation
Association: gene-gene perturbation associations by differential expression of gene A following perturbation of gene B
Measurement: gene expression by RNA-seq

Increased expression (201):
C10orf67, FPR1, SLC22A16, CFHR3, GJA5, LAPTM5, MYO7B, HTR6, ZSCAN5B, AKAP14, OR2A5, ATP13A5, ULBP1, NR1I3, ANXA13, AMBP, ZBTB16, MAGEB1, C5orf58, WDR38, OR4N2, SLC46A3, LRRTM2, FOXA2, KIF2B,
MISP, MUC20, HBD, ATOH7, CPLX1, RPEL1, HMX1, CSNK2A3, CX3CR1, MAGED4, PKP1, SPDYE4, SKOR2, HSBP1L1, GUCY2F, PCDH8, HPGD, C1orf141, TTLL8, ACY3, MEX3C, LOC114841035, TLCD5, CCN6, TMEM271,
ERVW-1, DDC, GBP3, MCHR2, OPRM1, TYROBP, WDR97, ODAPH, PNMA6F, THSD8, CTXND1, SPAAR, HOATZ, ARMH2, CPHXL, H2AC1, PPDPFL, SCEL, VGLL4, SPI1, SDR16C5, LTB, ASIC3, PABPC1L2B, PGA3,
C7orf57, SBSN, PIWIL1, MYOT, GATA4, TMEM190, SPEM1, ACTA2, HEY1, OR2T8, STX11, SLC2A2, APOBEC3H, ABCC11, TMPRSS6, APOBEC4, LRRC43, NPHS2, SGPL1, CGB7, DRD2, SHISA8, VWA7, TEKT5, DHH,
KLK15, HOXD1, OAZ3, CT55, GRIN1, EBLN1, GPR12, KLHL6, PIH1D2, NOX1, TIGD3, SLC32A1, KLK12, COL6A5, CATIP, GFY, PLA2G2C, ESPNL, CASQ2, HPGDS, ADAM18, FKBP1C, SMPD1, SIDT1, DEFB135,
KCTD19, FSHR, CHRNA6, CHIT1, TH, PRTN3, PSG4, SEL1L2, CYP2D6, LY6G6D, ITGA8, SCGB1A1, PRRX1, SNTN, IL10RA, AMELX, NPR3, RBP4, MRGPRX3, CCNO, PITX2, DCST1, LANCL3, HEPN1, DNAJB7,
MMP10, PPP1R3G, TAS2R42, ANGPTL5, VTCN1, SLC27A4, MAPK11, CALML6, SPAG6, TMIGD2, PIP4K2A, PADI6, SCN3A, SLC10A6, FADS6, ST8SIA4, PIK3C2G, PODN, SLCO1C1, COG7, LTAP1, PHETA2, TDRD7, PALM3, SLC30A10,
FOXO6, CUL4B, RNF115, MPP3, EVI2A, PLIN3, RAB5A, SLC2A1, CTBP1, GALNT17, RHOT2, WIF1, EDAR, SMAP2, VCF1, NCEH1, PGGT1B, RNF6, TMEM167A, MRPL24, SPMIP5, IRAK2, CFAP418, TSPAN12, FHL3,
DUSP5

Decreased expression (97):
ZNF112, FEZ1, DLL1, ACOXL, ZBTB47, DENND5B, FGFR3, FSTL4, TDRKH, FRMPD1, PPP1R3D, FRAT1, FOSL2, DRAXIN, CNR1, CCNP, FDFT1, ZKSCAN1, WDR64, RASD1, LINC02798, CAPS, NPIPA2, ASB9, HRH4,
HCST, CFAP157, TRPV3, DNAI7, TRIM72, ENPP6, FLI1, FAM86B2, ABCC2, RAG2, MYO7A, SGCG, NACA2, CERS5, TMEM150B, NUTM2B, RANBP3L, NT5C1B, KCNH4, PCDHGA3, AGBL4, GPNMB, EIF3CL, GDPD5, KLK14,
ABCB1, CACNG5, FLACC1, RAB19, SH2D5, ZSCAN1, EFEMP2, ABCC8, SCN4B, NLRP12, MRPL54, SCAP, PJA2, NUDT16L1, REEP4, TBC1D22B, ABCC10, WDR62, RNF168, SLC13A3, RNF166, CLEC2D, TMEFF1, UBXN4, SLC16A7,
SLC52A3, SEC11A, ABHD17A, ATAD3C, SH3RF2, KIRREL3, EBF1, HNRNPR, GDF15, TOR4A, BIK, PRSS27, CD36, NEK5, STAT5A, PTN, MYL11, MTHFD1, SOX5, YPEL5, PLXNA2, PURA
